Organism: Mus musculus
Source: Enrichr library Disease Perturbations from GEO
Set type: genes differentially expressed in disease samples or models against controls
Resource: http://www.ncbi.nlm.nih.gov/geo/

Up-regulated or higher (403):
Pmvk, Tnfrsf4, Ghitm, Pfkp, Gmip, Lca5, Drc11, Eef1akmt2, Ms4a8a, Or7g21, Ciao2a, Ppp1r27, Trmt13, Krt10, Dgkh, Eeig2, Bloc1s2, Aadac, Cwf19l2, Ifi209, Irx3, Top3a, Or6a2, Xpo5, Insrr,
Gm9744, Fthl17a, OLFR43, Gab1, Isg20, Zfp128, Man2a2, Nalf1, S100a1, Dhcr7, Galnt13, Ankle1, Memo1, Tepsin, Chchd5, Mfhas1, Doc2a, Mrps16, Or7a41, Fancd2os, Vill, Sh3rf3, Mepe, Tubb4b, Htt,
Hmgn1, Cd163, Tbl2, Akr1e1, Pdk4, Ebna1bp2, Ube2d1, Nrarp, Rbm4b, Txndc5, Sil1, Pdcl3, Zfp62, Slc4a1, Llph, Ap2a1, Gosr2, Fam78a, Ptpn1, Nat10, A730008H23Rik, Fras1, M6pr, Nomo1, Zfp445,
Ccdc88a, Golt1a, Ipo9, Or10ag56, Hspb8, Zfp42, Gpm6a, Dab2, 1700016A09Rik, Tube1, Bcl2l12, Tectb, Ltbp4, Fam220a, P2ry13, Rpa3, Itga9, Birc6, Onecut3, Robo1, Txnip, Mtcl2, Or5ac20, H4c16, Il12rb1,
Pde6g, Ryr3, Nim1k, Nemp2, Ppm1f, Arl6, Gpnmb, Zdhhc9, Dnmbp, Sf3a3, Patj, Cep135, Phtf2, Gata2, Porcn, Efcab6, Cmah, Tent4b, Osmr, Gria2, Oplah, Lypd8l, Gtf2h5, Hyou1, Mdp1,
Or13a1, Ins1, Amy1, Or6z5, Eci2, Kbtbd13, Cmtr2, Adgrb3, Smim8, Cep192, Akr1b10, Snapc1, Or2ab1, Grk1, Erbb4, Tll1, Comp, Or8b1d, Tpgs2, Cd36, Scarb1, Plekho2, Dnajc5g, Chrna5, Tnfrsf13b, Tmem100,
Dnajc12, Nipal4, Thy1, Dcph1, Atp5f1c, Timm9, Ptger1, Kdm1b, Hoxd12, Wapl, 1700048O20Rik, Or9s18, Esrp2, Fastkd2, F8, Sry, Zfp78, Pdzk1ip1, Ppox, Socs3, Lrrc69, Tex29, Irx6, Muc5b, Hnrnph1,
Ddx1, Rasip1, Klra20, H4c14, Krtap3-1, Sla, Mxd4, Lta, Ankrd60, Ggnbp2, Mrpl45, Tbc1d15, Rprd1b, Lrig2, Gm10143, Klk1b3, Lzic, Best2, Heatr5b, Dusp11, Fcho1, Trim67, Or10p1, Acat3, Epn2,
Cnga3, Cygb, Sptlc2, Bach1, Scfd2, Mpzl2, Snx21, 2010106E10Rik, Mcm8, Os9, Irag2, Pus7, Tmem45b, Klf4, Ssc4d, Smap2, Rai1, Lrrfip2, Cd200, Scg3, Adcyap1r1, Zhx3, Vipr1, Or14j1, Gle1,
Gzmc, Gucy1a2, Rassf9, Arnt2, Exoc3l4, Ss18l1, Ttc33, Cenpk, Thnsl2, Cyp2r1, Prkg1, Ei24, 4930524B15Rik, Or1j17, Ammecr1, Neu1, Srgap3, Nqo1, Pskh1, Eif2ak2, Tmem115, Ca7, Dgka, Sparcl1, Phyhip,
Macir, Hoxd9, Lama5, Ces4a, Ifih1, Srsf6, Smr3a, Irgm1, Xrcc4, Defb13, Usp19, Or5t7, Npy5r, Eef1g, Pla1a, Bpi, Stk33, Or4b1b, Cdkn2a, Sft2d1, Lin7a, Commd1, Ints10, Cyp24a1, Ubxn10,
Kcnq1, Dhps, Pdia3, Rcan1, Tent5c, Usp29, Atp9a, Siglecg, Tmsb4x, Trim29, Zfp143, Psg28, Sult2a2, D17H6S53E, Slc22a7, Gnao1, Or5b104, Cxcl10, Slc30a4, Glipr1l1, Tshz3, Tti2, Lcn3, Pkp1, Plppr3,
Smc5, Fam241b, Ear6, Tm2d2, Or5b122, Serpine1, Ccr2, Gfra4, S100g, Lgalsl, Rln3, Bax, Clcnkb, Fmo4, Ptdss2, Plcb4, Oscp1, Pde2a, Tex10, Rgs20, Ahsa1, Uqcrfs1, Ttc8, Htr1a, Scp2d1,
Slc36a4, Gata1, Slc6a19os, Cog6, Epx, Cox8a, Arl2bp, Spopl, Coil, Fam20b, Rps23, Abcb4, Or13a24, Plekhg6, Cbx7, Crcp, Or52j3, Zfp511, Ctdsp1, Tmem150a, Lrrc26, Nobox, Tspan1, Mmrn2, 5830432E09Rik,
Rnf146, Ankrd13b, Kcnk6, Cry2, Htra2, Rnf180, H2-T24, Coq6, Akr1c14, Stac, Gemin7, Entpd3, Cd53, 6430548M08Rik, Copb1, Crnkl1, Cemip2, Letmd1, Pmm1, Uxt, Nudt3, Pmpcb, Anxa1, Plk2, Stab2,
Or7g17, Ms4a4c, Xpo6, Gmpr2, Ddi2, Csnk2a1, Supt3, Ago3, Cep112, Or5l13, Gatb, Blvra, Ihh, Impdh2, Neto2, Vmn1r81, Prps1, Cplx1, Rps19, Gm8096, Ormdl3, Med31, Mst1, Napa, Agap1,
Pogz, Nbea

Down-regulated or lower (197):
Or14a257 Eif2ak4 Cyp27b1 Nodal Lyst Lrrn2 Cd72 Mras Fmo3 Zcrb1 Med17 Dph7 Dync2i2 Slc5a10 Ptpn20 Sntg2 Tspan31 Stip1 Rttn Ttll12 Serf2 Cep97 Pudp Il15 Slc14a2
Sema4d Fbxo15 Tex13a Mtmr7 Hykk Pcca Hapln3 Emc3 Igbp1b Syp Ltbp3 Sardh Rnf6 Setd1b Inpp5a 1700030C10Rik Rdh14 Zfp959 Bdh2 Exoc7 Nop14 Spns3 Txnrd2 Plekhs1 Srrm3
Tmem258 Mlip Atp2a2 Arl14 Entpd5 Lrrc8a Or2a5 Deaf1 Nans Rsph1 Nbr1 Pcdhga9 1700045I11Rik Plaat3 Tektip1 Spats2l Tti1 Synpo2l Map4k1 Hexa En1 Madcam1 Mrnip 8030474K03Rik Pyroxd2
5430402E10Rik Trim25 4932422M17Rik Fmc1 Fbxw5 Gbp3 Pak1ip1 Rpl37a Mvk Cep63 Rcbtb1 Prph Brox Elfn1 Vmn1r232 Mnat1 Cnep1r1 Or4k15c Ccnd3 Coq2 Pif1 Kcnn4 Anapc11 Or51a6 Mamdc2
Eif4a3 Col5a1 Alpk1 Asph Brix1 Srpk1 Or1e29 Hes5 Rbm12 Dnaaf8 Pnoc Agpat3 Zfyve9 Acta1 Med27 Pheta1 Polk 1700063H04Rik Chordc1 Or7e170 Retreg3 Gpr132 Soat2 A730049H05Rik Or9s23
Reg2 Tmem186 Fbxo28 Primpol Slc22a22 Atp6ap1 Kremen1 Zfp65 Mymk 6530402F18Rik Slc39a13 Nudt12 Pigv Rbm3 Nfil3 Tsc22d3 Arf2 Mmachc Ccn1 Mbd3l2 Cacng3 Bdkrb2 Siae Pisd Amigo3
Tasp1 Stag1 Polr3h Acp3 Ift38 Rfng U2af1l4 Dmrtc1a Perp Crot C1s1 Neurod6 Tmed1 Adra1d Poc1a Rem2 Msl1 Pgls Fam53b Pgpep1l Gja8 Hemgn Phkb Rgmb Prkn
Prr14 Eif4ebp1 Slamf9 Adck5 Marco Sgce Rap2a Bcar1 Ankdd1b Frs2 Prpf8 Wdr91 B3galnt1 Asap1 Clec3b Tmem35a Zfp954 Pcdhb20 Mgat4d Pik3r1 Pcdhb4 1700028J19Rik

Gene set: Atherosclerosis C0004153 mouse GSE1560 sample 77
Study: GSE1560
